Organism: Homo sapiens
Source: Enrichr library LINCS L1000 Chem Pert
Set type: genes differentially expressed after treatment with a drug or compound
Resource: https://clue.io/

Up-regulated or higher (27):
CAMK2B, CTTN, ODR4, CALU, FBXO11, CDC45, COX7A2, GAPDH, INTS3, ALOX5AP, CLEC16A, SKP1, DDR2, KIF5C, TCF12, SORBS3, ABHD2, INPP5D, TP53BP1, MTMR7, CCNA2, MAB21L1, MVB12B, BTN3A3, VCAM1,
CSNK2A1, CAPN1

Down-regulated or lower (31):
TIMM9, C14orf93, ELAC2, FRS3, CACYBP, CCL18, CHMP6, DOCK9, BZW1, UBE3B, HLA-DMA, IL16, RRP8, PSMG1, ICAM1, MTFR1, HLA-DRA, COL11A2, ERVMER34-1, LINC01565, CA12, AXIN1, EP400, BATF, EED,
RNMT, ADRA1A, DSG2, DDX19A, ARL1, ATXN7L1

Set: CPC014 VCAP 6H-hy-10044-10.0
